A549 AR-42 10UM 24H
Homo sapiens, Enrichr library Sciplex Drug Perturbation Signatures 2025

Set type: genes differentially expressed after treatment with a drug or compound
Resource: https://jaspar.elixir.no/

Up-regulated or higher (499):
AAK1, AAMDC, ABCA7, ABCB9, ABTB2, ACACA, ACAD10, ACAP2, ACLY, ACO1, ACOT7, ACSBG1, ACSL3, ACSL4, ACSS2, ACTG1, ADAM10, ADIPOR2, AFF4, AFTPH, AGTPBP1, AHNAK2, AKAP13, AKAP9, ALDOC,
AMN1, AP2A1, APLP2, AREG, ARHGAP12, ARHGAP9, ARL6IP1, ARMC9, ATG4B, ATP1A3, ATP1B2, ATP2B4, ATP5F1B, ATP6AP2, ATP6V0A1, ATP6V0D1, ATP6V1A, ATP6V1D, ATP6V1H, ATRN, BBS9, BCAM, BCAS3, BICDL1, BLVRB,
BMERB1, BSG, BTAF1, CALM1, CALN1, CALR, CALU, CAVIN1, CBFA2T2, CCDC57, CCDC88A, CCN1, CCN2, CCNYL1, CCSER2, CD46, CD81, CDC42BPB, CDKL5, CDPF1, CEACAM20, CERS6, CGREF1, CHGA, CHKA,
CKB, CLASRP, CLEC16A, CLPTM1, CLTA, CLTC, CLU, CNNM2, COG5, COL23A1, COL26A1, CORO1C, COTL1, COX6A1, CPEB4, CPM, CRIM1, CRISPLD2, CRK, CSNK2A2, CSPP1, CYP4F2, CYTH3, DAAM1, DAD1,
DAG1, DBI, DCAF10, DCAF7, DCBLD2, DCXR, DDIT3, DHCR24, DHCR7, DHRS2, DHX8, DIAPH1, DLGAP4, DNAH12, DNAH3, DNAJA1, DNAJB1, DNAJC1, DNAL1, DNM3, DOCK4, DPM1, EAPP, EDA, EEPD1,
EFCAB14, EGFL7, EIF2B3, EIF3I, EIF4A3, EIF5B, EML6, ENTREP2, EPB41L5, EPRS1, ERN1, ERP44, ETV7, EXOC6B, EXT1, EXTL3, EZR, FAM117A, FAM13B, FARP2, FASN, FBH1, FBXL2, FBXL20, FDFT1,
FGD4, FLNA, FMNL2, FOXK2, FRMD5, FRYL, FTL, GCAT, GCLC, GDE1, GLS2, GLYR1, GMCL1, GMDS, GNG7, GOLGA4, GOLGB1, GOLM2, GPAA1, GPRC5A, GRB2, GRN, GSK3B, GSTP1, GTF2B,
GYS1, H1-10, H2AC6, H2BC5, H3-3B, H4C8, HABP4, HADHB, HECTD4, HERC1, HIP1, HIVEP3, HLTF, HMGCR, HMGCS1, HNRNPC, HOMER2, HS2ST1, HSD17B12, HSP90AA1, HSP90B1, HSPA4, HSPA5, HYCC1, HYCC2,
ID2, IDH1, IDI1, IFT172, INPP5F, INSIG1, IQGAP1, ITM2C, ITPR2, JARID2, JPT1, JUND, KAT6A, KATNBL1, KCNAB1, KCNH7, KDM5B, KIDINS220, KIF3A, KIF3B, KLHL13, KLHL28, KLHL29, KMT2C, KNTC1,
KRT19, LAMP2, LDAF1, LDHB, LDLR, LIMA1, LMBR1, LMTK3, LPCAT3, LPIN1, LRPPRC, LUZP1, MACROD2, MAGT1, MAP2K3, MAP3K13, MAP3K14, MAPRE2, MARCHF6, MED29, METAP2, MFSD11, MFSD8, MIA3, MICU1,
MINDY2, MLEC, MLLT3, MMAB, MORF4L1, MPP2, MT1X, MT2A, MTHFR, MTMR14, MUSK, MXD1, MYCBP2, MYH10, MYH14, MYO9A, MYO9B, NARS2, NBEAL1, NEDD4L, NFKBIZ, NHERF1, NME7, NOSIP, NPC1,
NR1H4, NR2C1, NR4A1, NR6A1, NSMCE2, NUP98, NXN, OAZ1, OGDH, ORC4, OS9, OSBPL8, OTUD7A, P4HB, PANK3, PARP16, PCBP3, PCLO, PCYOX1, PDCD11, PEG10, PHF14, PIK3C2A, PIKFYVE, PIP5K1A,
PITRM1, PKM, PLD3, PLEC, PLEKHB2, PNPLA2, POLG2, POLR2L, PPFIA1, PPM1E, PPM1G, PPP1R13B, PPP1R21, PPP2CB, PRDX1, PREPL, PRKAR2A, PTCD3, PTEN, PTGES2, PTPN1, PTPRN2, PUM1, R3HCC1, RAB11FIP1,
RAB3B, RABEP1, RALGAPA2, RALY, RANBP10, RARB, RARS1, RB1CC1, RBBP5, RBBP6, RBM25, RERE, RHOA, RHOB, RILPL2, RIMKLB, RIOK3, RLF, RNASE7, RNF138, RNF149, RNF168, RNF216, RNF24, RNFT2,
RNGTT, ROBO1, RPL28, RPL37A, RPL3L, RPL8, RPLP1, RPLP2, RPS2, RPS3, RPS5, RPS6, RPS6KC1, RSU1, RTF1, RTN3, SBF2, SBNO1, SCARB1, SCD, SCGB1D1, SCYL2, SEC22A, SEL1L, SELENOI,
SEPTIN10, SERPINB1, SERPINB9, SERPINE1, SERTAD2, SETX, SF3B1, SFTPA2, SGPL1, SH2D4B, SIK2, SIRT2, SKAP2, SKIC3, SLC25A21, SLC2A3, SLC35D4, SLC38A1, SLC38A10, SLC4A8, SMYD3, SND1, SNX29, SOAT1, SORBS1,
SPAG9, SPATA17, SPTAN1, SQLE, SQSTM1, SREBF1, SREBF2, SRP54, SRPK2, SSBP2, STAT1, STAT3, STAU1, STC1, STK4, STRBP, STX8, SUPT5H, SUPT6H, SYAP1, SYT12, TANC2, TAOK3, TASP1, TBC1D16,
TBCE, TCN2, TENM1, TEX14, TFPI2, TFRC, THADA, TLN2, TM7SF2, TMBIM6, TMCO1, TMEFF2, TMEM120B, TMEM135, TMEM41B, TMPRSS9, TMTC2, TMTC3, TNFRSF10B, TNFRSF10D, TOM1L2, TOP1, TOR1AIP2, TPI1, TPM3,
TPR, TRAPPC9, TTC1, TUBA1A, TULP3, TXNIP, TXNRD1, TYW1B, UBAP2, UBB, UBE2B, UBE2H, UBE3C, UBE4A, UBL4A, UBN1, UBR3, UGGT1, ULK4, USP14, USP15, USP49, USP9X, VCL, VDAC2,
VGF, VMP1, VPS13A, VPS53, VTA1, VTI1A, WASHC4, WDPCP, WDR26, WDR70, WSCD1, XPR1, YWHAB, YWHAG, ZCCHC17, ZER1, ZFC3H1, ZFP90, ZHX3, ZKSCAN1, ZNF180, ZNF367, ZSWIM6, ZYG11B

Down-regulated or lower (500):
ABCC1, ABCC2, ABCC3, ABCC4, ABTB3, ACIN1, ACTN1, ACTR3, ADGRG6, ADNP, AGFG1, AGO2, AGR2, AHI1, AKR1B10, AKR1C1, AKR1C2, AKR1C3, AKT3, ALDH1A1, ALDH3A1, ALDH3B1, ANK3, ANKRD17, ANP32A,
ANP32B, ANTXR1, ANXA2, ANXA4, AOPEP, APP, ARHGAP11B, ARHGAP24, ARHGAP5, ARHGEF28, ARID1A, ARID1B, ARID2, ARID4B, ASH1L, ASPH, ASPM, ASXL1, ATAD2, ATAD2B, ATM, ATP2A2, ATP2B1, ATP8B1, ATXN1,
ATXN3, ATXN7L1, AXL, B4GALT1, B4GALT5, BAZ1B, BAZ2B, BBX, BCAS1, BICC1, BICD1, BIRC6, BMPR1B, BMPR2, BPTF, BRCA1, BRD4, BRIP1, C5, CA12, CACNA1D, CACNA2D1, CALD1, CAMK1D, CAMK2D,
CAPZB, CCND1, CCNY, CD109, CD151, CD44, CDC27, CDC42BPA, CDR2, CEMIP2, CENPF, CEP112, CHD9, CKAP4, CLIP1, CNTLN, CNTN1, CNTNAP3, CNTNAP3B, COL4A5, COL5A2, CP, CPLX2, CSGALNACT1, CTBP2,
CTCF, CUEDC1, CUX1, CYP24A1, DAPK1, DDX56, DEK, DENND5B, DGKD, DHRS3, DIAPH2, DIAPH3, DIP2C, DIS3L, DMXL2, DOCK1, DOCK10, DOCK5, DSG2, DST, DSTN, ECPAS, ECT2, EFNA5, EGFR,
EGLN1, EHBP1, EHMT1, EIF3A, EIF4B, EIF4G3, ELMO1, EML4, ENO1, ENOSF1, EPB41L1, EPB41L4A, EPHX1, EPS8, ERBIN, ERC2, EVA1C, EXOC4, FADS2, FAM107B, FANCC, FAT1, FBXL17, FBXO17, FCGBP,
FCHSD2, FGG, FHIT, FILIP1, FN1, FNDC3B, FOXK1, FOXP1, FYCO1, GALNT14, GAPDH, GCLM, GCNT2, GCNT3, GEN1, GLG1, GLIS3, GNAQ, GNB1, GPATCH8, GPC6, GPCPD1, GPHN, GPR39, GPRIN3,
GPX2, GRAMD1A, GRAMD1B, GSR, GTF3C2, GULP1, HDAC8, HDGFL3, HECTD1, HECW1, HIPK2, HNRNPU, HNRNPUL1, IGF1R, IGF2BP1, IGF2BP2, IGF2BP3, IGFBP4, IGSF11, IL18, IMMP2L, INO80, IQGAP2, ITGA3, ITGB1,
ITGB5, ITPRIPL2, JMJD1C, JUP, KANK1, KANSL1, KCMF1, KCTD1, KDM3B, KIAA1549, KIF13A, KIF21A, KIF3C, KIFC3, KPNB1, KRT18, KRT7, KRT8, KRT81, KYNU, LAMA5, LAMB1, LAMC1, LARP1, LASP1,
LGR4, LHFPL2, LIMCH1, LIMD1, LITAF, LMNA, LONP1, LPGAT1, LPP, LRMDA, LRP10, LRP5, LSM14A, LTBP1, MAML3, MAP1B, MAP3K20, MAP4, MAP4K3, MAP4K4, MAP7, MBNL1, MCM4, MCU, MED13L,
MEGF9, METTL16, MGLL, MGST1, MKI67, MKLN1, MLLT10, MLPH, MLXIP, MPG, MSI2, MTA3, MTCL2, MTDH, MTHFD1L, MTUS1, MUC5AC, MUC5B, MYO10, MYO18A, MYO19, MYO1E, MYO5C, MYOF, N4BP2L2,
NAA25, NCOA2, NCOA3, NCOR1, NCOR2, NEDD4, NF1, NFAT5, NFIA, NFIB, NMT1, NOP58, NPAS2, NQO1, NR3C1, NRCAM, NRG1, NRIP1, NRP1, NSD1, NSD2, NSRP1, NT5C2, NTN4, NUCKS1,
NUFIP2, OPHN1, OSMR, P3H4, PA2G4, PACS1, PAPPA, PAPSS2, PAQR5, PARD3, PATJ, PBX1, PCBD2, PCDH9, PCDHB16, PCED1B, PCNX1, PCSK5, PDE10A, PDE3A, PDE4B, PDE4D, PDE7B, PDE8A, PDLIM5,
PDXK, PER2, PHACTR2, PHGDH, PLA2G4A, PLCB1, PLCB4, PLCE1, PLCH1, PLD5, PLEKHA5, PLEKHA6, PLEKHA7, PMEPA1, PON2, PPP1R9A, PRKCA, PRKCE, PRKCSH, PRRC2B, PRRC2C, PSD3, PTBP3, PTGR1, PTK2,
PTPN12, PTPN4, PTPRJ, PTPRK, PTPRM, PUM2, PUS7, QKI, RAB10, RAPH1, RBBP8, RBFOX3, RBM39, RBM47, RBMX, RBPMS, REEP3, RFX7, RHOBTB1, RHPN2, RIN2, RNASE12, RNF213, RNF217, RPH3AL,
RPRD2, RPS11, RUSC2, S100A10, SCAF11, SCN8A, SDC1, SEMA3A, SENP6, SEPTIN9, SESTD1, SETBP1, SETD5, SFXN5, SH3D19, SH3PXD2A, SH3RF1, SHANK2, SHLD1, SIK3, SIPA1L3, SKIL, SLC12A2, SLC22A3, SLC35F3,
SLC39A11, SLC3A2, SLC7A11, SLC7A5, SLTM, SMAD3, SMAD6, SMC4, SMIM44, SOS1, SPATA6L, SPATS2, SPATS2L, SPTBN1, SRC, SREK1, SRGAP1, SRSF4, ST6GAL2, STAG2, STRN3, SUCLG2, SVIL, SYNE2, TACC1,
TACC2, TAOK1, TBC1D5, TBC1D8, TBL1X, TBL1XR1, TCF12, TET3, TFDP2, TFPI, TGFBI, TGFBR2, TGIF1, TGOLN2, THRB, THSD4, THSD7A, TLK1, TLK2, TM4SF1, TM4SF20, TM9SF3, TMC5, TMCC1, TMEM117,
TMEM156, TMEM245, TMOD3, TNFRSF1A, TNRC18, TNS3, TOM1L1, TOP2A, TP53, TP63, TPM1, TPM4, TRIM56, TRIO, TSPAN14, TTC17, TTC28, TUBA1B, TUBB, TXN2, UBA2, UBAP1, UBE2E1, UBE2R2, UCK2,
UGDH, UNK, URI1, USP3, USP34, UTRN, VIM, WWC1, WWOX, WWTR1, XIAP, XPO1, XRCC5, YAP1, YWHAE, ZBTB20, ZBTB38, ZFHX3, ZFR, ZMYND8, ZNF148, ZNF207, ZNF609, ZNRF3, ZRANB3
